# GSE119345 0 V 3 BEXAROTENE HUMAN

Organism: Homo sapiens
Source: Enrichr library RummaGEO DrugPerturbations 2025
Set type: genes differentially expressed after treatment with a drug or compound
Resource: https://rummageo.com/

Up-regulated or higher (884):
AASS ABCA4 ABHD3 ACAD11 ACBD7 ACCS ACKR3 ACSBG2 ACSS2 ACTA2 ADAM32 ADAMTS16 ADTRP AFF1 AFF2 AGBL2 AGPAT4 AJUBA AK9 AKAP9 AKT3 ALCAM ALDH5A1 ALDH6A1 ALG10B
ALMS1 AMOTL1 ANK2 ANKRD13A ANKRD29 ANKRD33B ANKRD36 ANKRD36C ANKRD49 ANKS6 ANXA11 ANXA4 APLP2 AQP9 ARG2 ARGLU1 ARHGAP15 ARHGAP21 ARHGAP29 ARHGAP31 ARHGAP40 ARHGEF10 ARHGEF12 ARHGEF7 ARL10
ARL17B ARPP21 ARRDC4 ARSG ASB9 ASH1L ATF7IP ATM ATP11C B3GAT2 BACE1 BAZ2B BBS2 BCHE BCL2 BCL2L1 BEND6 BIRC6 BMP2K BNIP3L BRCA2 BTAF1 BTG2 C14orf132 C1QTNF1
C22orf39 C2orf68 C2orf92 CA5B CA8 CACNA1G CACNB2 CAMK2D CAMK2G CAMSAP2 CARD8 CASP4 CAV1 CBR4 CCDC122 CCDC134 CCDC14 CCDC150 CCDC191 CCDC39 CCDC82 CCDC89 CCDC93 CCL22 CCNL1
CCSAP CCSER2 CD3D CD46 CD47 CD84 CDHR1 CDK6 CEBPZOS CELF1 CEP135 CEP192 CEP290 CEP85L CFAP46 CFAP70 CHD1L CHRNA6 CILK1 CKAP4 CLCC1 CLIP4 CLN5 CNKSR2 CNTRL
COL1A1 COLGALT2 CORIN CORO2A CPAP CPQ CRACD CREB3L4 CREBZF CRTAC1 CSTF2T CTNNAL1 CTNND2 CTTN CUBN CUL4B CUL5 CXADR CXCL3 CXXC4 CYB5R5 CYP20A1 CYP51A1 DCAF11 DCAF16
DDAH1 DDHD1 DDX17 DDX6 DENND11 DENND4A DEPP1 DET1 DGLUCY DHFR2 DHRS1 DHRS2 DICER1 DLC1 DMD DMGDH DMTF1 DMXL2 DOCK10 DOCK7 DOCK9 DPY19L2 DPY19L3 DPYD DSE
DST DTX4 DUSP18 DZIP3 EBLN2 EEA1 EEF1A2 EEIG2 EFHC1 EGR2 EHD4 EIF2AK3 ELL2 ELMO2 EMILIN2 EN2 ENPP2 EPB41L1 EPCAM EPG5 EPGN EPHB1 EPHX2 EPM2AIP1 EPSTI1
ERC2 ERCC5 ERCC6L2 ERMAP ERV3-1 ESYT1 ETNK2 EVI2A EXO5 EXOSC8 EXPH5 EZH1 FAAH2 FAHD2A FAM161A FAM184A FAM227A FAM228B FANCB FANCL FASN FAT1 FBN1 FBXO11 FDFT1
FGD6 FHIP1A FHIT FLVCR2 FMNL3 FMO5 FN1 FNBP1 FRA10AC1 FRAS1 FRY FRYL FUT4 FYRD1 GALNT12 GALNT15 GALNT18 GARNL3 GAS1 GASK1A GDF11 GGCX GJA1 GLDC GLG1
GLRA3 GMNN GOLM1 GORAB GP1BA GPA33 GPALPP1 GPATCH2L GPHRA GPM6B GPR183 GPR75 GPRIN3 GRID1 GRK3 GUCY1A1 GVQW3 HCLS1 HEATR4 HEATR5B HEMK1 HERPUD1 HHAT HIF1AN HIPK2
HIVEP1 HMBOX1 HMCN1 HMGCR HMGCS1 HMSD HOXB9 HP1BP3 HPCAL4 HPS1 HS3ST4 HSD17B7 HSP90B1 HTRA3 HYLS1 HYOU1 IDI1 IER5 IFIH1 IFNGR2 IFNLR1 IFT122 IGF1R IGF2BP1 IGFBP2
IGSF9B IL19 IL21R IL4I1 IL6ST ILDR2 IMMT IMPG2 ING4 INHBC INPP4B INSIG1 INTU IRF8 ITGB6 ITGB8 ITM2A ITPR2 ITSN2 JADE3 JAG1 JAK1 JAKMIP3 JMJD1C JMY
JPH4 JRK KANSL1L KAT6B KATNAL2 KBTBD11 KCNA1 KCNA3 KCNA6 KCNE4 KCNF1 KCNJ2 KCNMB1 KCNN1 KCTD11 KDM3A KDM7A KDSR KHNYN KLF3 KLF7 KLHL3 KMT2A KNTC1 L3HYPDH
LAMA4 LAMC1 LAMP3 LETMD1 LHX4 LINS1 LMBR1 LNPEP LONRF1 LRFN2 LRP6 LRRC37A2 LRRC37A3 LRRC8B LTB4R2 LTBP1 LUC7L3 LY75-CD302 LY9 LYST MAB21L3 MACC1 MAGEC1 MALT1 MAP2K1
MAP4K3 MAPK13 MAPT MARCHF10 MARCHF6 MARCKS MARF1 MAT1A MAT2A MAVS MBNL2 MBNL3 MBTD1 MCC MCFD2 MCTP1 MEF2C MEIS1 MEX3C MFAP4 MFHAS1 MIGA1 MIPOL1 MLH3 MMP25
MMRN1 MMS19 MOSMO MPHOSPH8 MPV17L MRE11 MS4A1 MSH5 MSH6 MSL3 MSMO1 MSR1 MT1X MTERF2 MTHFD2L MTMR4 MTMR9 MUC16 MUSK MX2 MYCBP2 MYCN MYH11 MYLK MYO1D
MYO5B MYO9A MYSM1 MZF1 N4BP2L2 NABP1 NALF2 NAV2 NBPF1 NBPF15 NBPF19 NBPF26 NBPF3 NCALD NCBP2 NCF2 NCKAP1L NDST2 NDUFAB1 NDUFAF7 NEB NEBL NELL2 NEU3 NFASC
NFE2L3 NFKBIZ NHLRC3 NHS NIN NIPAL2 NKTR NLGN1 NLRP1 NLRP4 NMNAT3 NOP9 NOTCH2NLC NPAT NPIPB13 NPTX1 NR4A2 NR6A1 NREP NRG2 NRP2 NSD3 NSMF NTRK2 NUDT13
NUP62CL NXPH3 OFD1 OGA OGFRL1 OGT OPHN1 OR2T5 OR4F17 OTUD4 OXR1 P4HA1 PAIP2B PALM2AKAP2 PALS2 PANK3 PANX1 PAQR8 PARD3B PBLD PBRM1 PBX1 PCDH15 PCGF5 PCMTD2
PCNX4 PCSK7 PDE5A PDE9A PDGFC PDGFRL PDIA6 PDK3 PDPK1 PDZRN4 PEAK1 PELI1 PERP PFN2 PGAP1 PGLYRP3 PGLYRP4 PGM3 PHC1 PHF24 PHF7 PHGDH PIANP PIAS2 PIGM
PIGN PIGV PIK3C3 PIK3IP1 PIK3R3 PIKFYVE PIM2 PJVK PKIA PLAU PLCXD2 PLEKHA6 PLEKHA7 PNISR PNMA2 POGLUT1 POLI PPFIA4 PPM1K PPP1R1B PPP1R3E PRDM2 PRELID2 PREPL PRKAB2
PRKCA PRKD3 PRKRA PROS1 PRRT3 PRXL2A PSEN2 PTAR1 PTCD3 PTCH1 PTEN PTK2 PTK2B PTPRG PTPRK PUS10 QKI RAB11FIP1 RAB3B RAB9A RALGAPA1 RALGPS1 RANBP6 RASGRP3 RASSF2
RASSF4 RBFOX3 RBM12B RBM15 RBM44 RBM5 RBSN REL RETSAT RFTN2 RFX3 RFX5 RFXAP RGMB RGS17 RGS8 RHOBTB1 RIMBP2 RIMKLB RMND5A RNASE6 RND1 RNF103 RNF103-CHMP3 RNF144B
RNF227 RNPC3 RPGR RPRD1A RSF1 RSRP1 RUBCNL RUNX1 RYR2 SACS SAMD3 SBF2 SC5D SCAI SCART1 SCD SCML1 SCML2 SCPEP1 SDK2 SEC31B SECISBP2 SERPINB8 SESN3 SFXN2
SGK3 SGPP2 SH3BP5 SIK2 SIPA1L1 SIRT5 SLAIN1 SLC12A6 SLC14A1 SLC16A10 SLC24A1 SLC25A37 SLC25A44 SLC26A2 SLC33A1 SLC35E3 SLC37A4 SLC39A9 SLC40A1 SLC43A3 SLC4A8 SLC60A2 SLC9A7 SLC9B2 SLFN11
SLFN12 SLFN14 SLFN5 SLIT3 SMAP1 SMG1 SNTB2 SNX11 SNX19 SOCS2 SOCS5 SORD SORL1 SOX5 SPAG16 SPCS3 SPDYE10 SPDYE16 SPDYE2 SPOCK1 SQLE SRPRA SRSF10 SRSF5 SS18
ST8SIA1 ST8SIA4 STAMBP STK39 STRIP2 STXBP5L SUCLG1 SULT1B1 SUN1 SUPT20H SYBU SYNE1 SYNE2 SYNE3 SYNJ2BP SYNPO SYT15B SYTL2 TAB3 TAF1D TAF9 TANC2 TARBP1 TASL TC2N
TCAF2 TCAIM TCF7L2 TCFL5 TCTN1 TENM2 TENT5C TESC TET2 TET3 TFDP2 TFPI TGOLN2 THEMIS TIAM2 TIGD1 TIGD2 TLN2 TLR1 TLR3 TLR5 TLR6 TMEM123 TMEM18 TMEM200A
TMEM218 TMEM231 TMEM254 TMEM42 TMEM71 TMSB15C TMTC2 TNFAIP3 TNFRSF10D TNFRSF11A TNIK TNKS2 TOP2B TOX4 TPGS2 TRAF3IP3 TRIB1 TRIM5 TRIM52 TRIM6-TRIM34 TRNT1 TRPM7 TSPAN15 TSPAN5 TTBK2
TTC14 TTC17 TTC31 TTC32 TTLL6 TUFT1 TUG1 TXK UBASH3B UFM1 UHRF2 USP17L2 USP34 USP49 UTRN VAMP1 VCAM1 VCL VIPR1 VMAC VPS8 VSIG1 VSIG10 VSIG2 WASHC2A
WDPCP WDR11 WDR19 WDR48 WDR5B WIPI1 WNT8B XRCC2 YIPF4 YPEL1 YPEL2 ZBED5 ZBED6 ZBTB1 ZBTB10 ZBTB18 ZBTB25 ZBTB26 ZBTB37 ZBTB44 ZBTB5 ZC3H12D ZCCHC14 ZDBF2 ZDHHC2
ZDHHC23 ZFC3H1 ZFP62 ZGRF1 ZIC5 ZIK1 ZKSCAN1 ZKSCAN8 ZMAT1 ZMAT3 ZNF107 ZNF117 ZNF12 ZNF121 ZNF141 ZNF160 ZNF169 ZNF181 ZNF195 ZNF22 ZNF226 ZNF253 ZNF254 ZNF266 ZNF292
ZNF302 ZNF318 ZNF333 ZNF33A ZNF33B ZNF345 ZNF347 ZNF397 ZNF417 ZNF429 ZNF43 ZNF431 ZNF440 ZNF445 ZNF470 ZNF493 ZNF506 ZNF512 ZNF514 ZNF525 ZNF528 ZNF529 ZNF548 ZNF550 ZNF558
ZNF559 ZNF573 ZNF587 ZNF594 ZNF608 ZNF611 ZNF621 ZNF638 ZNF641 ZNF655 ZNF667 ZNF678 ZNF708 ZNF737 ZNF738 ZNF761 ZNF765 ZNF780B ZNF789 ZNF81 ZNF813 ZNF827 ZNF83 ZNF841 ZNF850
ZNF852 ZNF880 ZNF891 ZNF91 ZNRF3 ZRANB2 ZSCAN30 ZSWIM6 ZXDA

Down-regulated or lower (845):
ABCA5 ABHD12 ABHD15 ABHD4 ABHD6 ABI3 ACADVL ACOT13 ACSF2 ACTR1A ADA ADGRL1 ADPRH AGFG2 AGMAT AGPAT1 AGTRAP AHR AHSA1 AIFM2 AIM2 AKAP8 AKIP1 AKIRIN1 AKR1B1
ALDH3A2 ALDH3B2 ALKBH1 ALKBH4 ALYREF ANKRD54 ANXA2 ANXA5 AP2M1 AP2S1 AP5S1 APBA2 APOBEC3C APOBEC3F APOBEC3G APOBEC3H APOC2 APOC4 APOL4 ARF6 ARHGAP25 ARHGAP9 ARID3B ARIH2 ARMC7
ARPC4-TTLL3 ARPC5L ARRB1 ASB13 ASF1A ASF1B ASMT ASRGL1 ATG3 ATP5IF1 ATP5MC3 ATP5PO ATP6V0B ATP6V0D1 ATP6V1E1 ATP6V1G1 AURKA B4GALNT1 B4GALT5 B4GAT1 BABAM1 BACE2 BAG3 BAX BCAP31
BCAS4 BCCIP BCL7A BCL7B BCL7C BFSP1 BID BIRC5 BLVRA BRF2 BRI3BP BRMS1L BTBD6 BTG3 BUB1B-PAK6 C11orf24 C11orf98 C16orf54 C17orf58 C19orf12 C1orf198 C1orf52 C1RL C3 C3orf80
C6orf136 CACNA2D4 CACYBP CALHM6 CAMKK1 CAPNS1 CAPZB CARD10 CASP7 CBFA2T3 CBR1 CCDC137 CCND3 CCNI CCT3 CCT6A CD151 CD200R1 CD248 CD300C CD63 CD72 CD9 CDC123 CDC20
CDC34 CDC42BPB CDC42SE1 CDCA4 CDCA5 CDCP1 CDIP1 CDK5 CDK9 CENPW CEP20 CGAS CHAF1B CHCHD2 CHCHD3 CHIC2 CHKA CHORDC1 CHPT1 CHST10 CHST14 CHSY1 CIAO2A CIAPIN1 CIB1
CIB2 CKLF CKM CLDN7 CLEC2D CLPP CMC2 CMIP CMTM2 CMTM3 CMTM7 CNIH4 CNN2 CNNM2 CNRIP1 COPS9 COTL1 COX5A CPOX CRMP1 CRTC3 CRYBG2 CRYZ CS CSF2
CSPG4 CTSA CTSW CXCR3 CXXC5 CYB561 CYP4F22 DAXX DCTPP1 DDIT4L DEDD DEDD2 DENR DESI2 DGKG DIXDC1 DNAAF3 DNAJA4 DNAJB6 DNAJC5B DNAJC7 DNTTIP1 DOK2 DPEP1 DPF2
DSTN DTHD1 DTX3 DUSP6 DVL3 DYNC2I2 E2F2 E2F4 ECHS1 EFCC1 EIF2B3 EIF2S2 EIF4A3 EIF6 ELAPOR1 ELAVL1 ELOA ELOC ELP6 EMC7 EMC8 ENPP1 EOGT EPDR1 EPS8L2
ERAL1 ERRFI1 ETV7 EVPL F2RL3 FABP6 FAF1 FAH FAIM FAM107A FAM111B FAM120A FAM163A FAM222B FAM50A FAM50B FBXO42 FBXO6 FCER1G FEN1 FGF23 FLOT1 FLYWCH2 FOXM1 FRMD8
FTL FTSJ1 FUCA1 FUCA2 FYB1 GABARAPL1 GADD45A GALE GALNT1 GATAD2B GATD3 GBP2 GCNT1 GDI1 GEMIN2 GGT1 GID8 GIMAP8 GINS1 GLO1 GMNN GMPR GNAZ GNB1 GNGT2
GOLGA8M GOLGA8N GPR171 GPR3 GPRIN1 GPX7 GRB2 GSN GTF2A2 GTF3C5 H3-3B HARS1 HAUS8 HAX1 HDAC3 HEXIM1 HIGD1A HIKESHI HIRA HJURP HM13 HMCES HMGA1 HMGN4 HMOX1
HNRNPD HNRNPL HNRNPUL1 HOXA7 HOXA9 HOXB2 HOXC4 HOXC6 HR HRAS HROB HSBP1 HSD17B10 HSD17B6 HSH2D HSP90AA1 HSPA1B HSPBAP1 HTATIP2 HYI ICMT ID1 ID2 IDH2 IDH3B
IDS IFI30 IFI6 IFNG IGFBP6 IGLL1 IKZF1 ILKAP INA IRF2BPL ISY1-RAB43 ISYNA1 ITGA1 ITGAD IVNS1ABP JDP2 JMJD6 JPT1 JSRP1 KAT2A KCNT1 KDELR3 KEAP1 KIAA0513 KIF20B
KIF25 KIF5A KIR2DL3 KIR2DL4 KIR2DS1 KIR2DS2 KIR2DS4 KIR2DS5 KIR3DL2 KIR3DS1 KLF5 KLHDC7B KLHDC8B KLRB1 KNSTRN KRT18 KRT9 KXD1 L3MBTL2 LAG3 LAIR1 LAIR2 LCK LCP2 LGALS1
LGALS9C LHX1 LIF LILRA2 LONRF2 LOXL1 LPCAT1 LPP LRG1 LRIT3 LRR1 LRRC47 LRRC59 LRTM2 LSM2 LUC7L LY6E LYN LYSMD1 MACROH2A1 MAD2L1BP MAFF MAFG MAGOHB MAP2K2
MAP3K7CL MAP7D1 MAPK12 MAPK3 MAPK9 MAST2 MAST3 MATK MDH2 MDM2 MED12L MED19 MED27 MESP2 MEST METTL4 MICB MIDN MIS18A MLF2 MLKL MLXIPL MMP15 MOB4 MORF4L2
MPZ MRGBP MRPL17 MRPL18 MRPL36 MRPL37 MRPL40 MRPL47 MRPL58 MRPS10 MRPS11 MRPS6 MSN MSRB1 MTA2 MTSS2 MTX2 MX1 MXRA7 MYBL2 MYL12A MYL12B MYLK2 MYORG MZT1
N4BP1 NAA10 NAA20 NABP2 NACC2 NAIF1 NANS NAPG NCK2 NCOA6 NCS1 NDUFA6 NDUFA8 NDUFAB1 NDUFAF1 NDUFAF5 NDUFB10 NDUFB2 NDUFB6 NDUFS6 NDUFV2 NDUFV3 NELFE NF2 NFE2
NFIL3 NFS1 NFYC NGRN NINJ2 NKAIN4 NKIRAS2 NKX2-2 NLRC5 NLRP2B NOD2 NOL7 NPPC NQO1 NQO2 NR2F6 NR5A1 NSFL1C NSRP1 NT5C3B NUDC NUDT5 NUMBL NUP62 NUTF2
OASL ORAI3 OSR2 OTUD5 OVCA2 OXCT1 OXNAD1 P4HA2 PACS1 PACSIN2 PAF1 PANK2 PARK7 PARP3 PATL1 PCDHA6 PCED1B PCGF2 PCLAF PCMT1 PCNA PCYOX1L PDCL3 PDE6G PELO
PEMT PHF13 PHF2 PHYH PIGS PILRA PKMYT1 PKN3 PLAAT3 PLBD2 PLEKHA2 PLEKHF1 PLOD1 PLPP1 PLSCR1 POLR1B POLR2F POLR3F POLR3K PPIB PPM1M PPM1N PPME1 PPP1CA PPP1R11
PPP1R18 PPP2CB PPP2R2D PPP2R5B PPP4R1 PPP6C PRC1 PRCC PRDX2 PRDX5 PRICKLE1 PRPF4 PRR14 PRR3 PRUNE1 PRXL2C PSMA2 PSMA3 PSMA5 PSMA7 PSMB1 PSMB2 PSMB3 PSMB4 PSMB6
PSMC2 PSMC3 PSMC4 PSMD11 PSMD12 PSMD13 PSMD14 PSMD4 PSMD7 PSMD8 PSMD9 PSME2 PSMF1 PSMG2 PSPH PTAFR PTGDR2 PTPN22 PTPN6 PTPRA PTPRN2 PYCARD PYGL QDPR QNG1
R3HCC1 RAB11FIP5 RAB36 RAB5C RAB5IF RAB8A RAD54L RAN RANBP1 RARG RASGRP1 RASSF3 RBM17 RBM18 RCAN1 RCOR1 REPS1 RER1 RFC2 RFK RFX8 RGS19 RGS9BP RHEBL1 RHOA
RHOC RHPN2 RILPL2 RINL RIOX2 RITA1 RMDN3 RMP24 RNASEH2A RNF10 RNF114 RNF135 RNF157 RNF34 RNF4 RNLS RNPEP ROGDI RPL26L1 RPP25 RRP36 RSRC2 RTCA RUSC1 S100B
S100P S1PR2 SACK1D SACM1L SAE1 SAMSN1 SAP30BP SASH3 SBDS SCAF1 SCAF4 SCAMP5 SCMH1 SEC16B SEC61B SELENOF SELENOS SELENOT SELENOW SERPINB6 SERPINF1 SERPINH1 SETD3 SF3B2 SF3B4
SHMT1 SHROOM1 SIGLEC7 SLA2 SLC12A7 SLC12A8 SLC25A5 SLC27A2 SLC2A4 SLC35F3 SLC35F6 SLIRP SMAGP SMARCB1 SMARCD2 SMIM10 SMKR1 SNAPC1 SNRNP70 SNRPB2 SNRPN SNX12 SNX5 SOD1 SPACA9
SPATA12 SPATA2 SPATC1L SPATS2 SPINT1 SPIRE1 SPRYD3 SPRYD7 SRSF4 SRSF9 SRXN1 SSBP3 STIP1 STK17B STK24 STOM STOML2 STXBP6 STYXL1 SUGT1 SUMO2 SUSD1 SUSD3 SYN1 TAF13
TAF9B TALDO1 TBC1D13 TBCA TBKBP1 TCEA3 TENT4A TERF2IP TEX19 TEX30 TFAP2E TFCP2L1 TGM5 THEM4 THEMIS2 THRA TIMM17A TIMM29 TIMMDC1 TIMP1 TK1 TK2 TLCD2 TMEM11 TMEM204
TMEM242 TMEM268 TMPRSS3 TNFAIP8L2-SCNM1 TNFSF14 TOB2 TOR1A TPM4 TPRG1 TRIM26 TRIP10 TRPM2 TRPV3 TSPAN13 TSPAN7 TSTD1 TTC23 TTC38 TTC39A TTC7B TUBA4A TUBB TUBG1 TUFM TXN2
TXNL4A TYMS TYROBP U2AF1 UACA UBE2I UBE2K UBE2L3 UBE2L6 UBE2M UBE2T UBL4A UBL7 UBOX5 UFD1 UHRF1 UNC13D UNC45A UQCC6 USB1 USF2 UTP11 UTS2 VAMP3 VAPA
VAT1 VAV2 VCF1 VDAC1 VMA12 VPS33B VPS72 VTA1 WARS1 WDR26 WDSUB1 WNT11 WRAP53 WRNIP1 WSB2 WWC2 XCL1 XCL2 XKR8 XRRA1 XTBD1 YARS2 YBX1 YKT6 YTHDF1
YTHDF2 YWHAE YY1 ZC2HC1C ZC3HAV1L ZCCHC8 ZDHHC7 ZFAND2B ZMYND8 ZNF114 ZNF133 ZNF212 ZNF280D ZNF343 ZNF592 ZNF618 ZNF622 ZNF747 ZNF764 ZNF831

Study: GSE119345
